Bimiralisib_SW 1088
Homo sapiens, Harmonizome dataset Tahoe Therapeutics Tahoe 100M Perturbation Atlas

Bimiralisib perturbation in SW 1088 cell line (Tahoe Therapeutics)

Set type: drug perturbation
Association: gene-drug perturbation associations by differential expression of gene following drug perturbation
Measurement: gene expression by RNA-seq

Increased expression (100):
GAPDH, TIMP3, MT2A, B2M, LRRFIP1, KYNU, ZSWIM6, HSP90B1, HSP90AA1, IL6, GOLGB1, PDLIM5, RPS8, PLOD2, FNIP1, RND3, EXT1, ZBTB20, INTS6, HDAC9, RAD51B, DSTN, VIM, AKAP12, HERC4,
BNIP3, ENO1, TTC3, ITGA2, FN1, HIP1, PABPC1, IGFBP7, SAMD4A, ACTG1, CUX1, PDIA6, EGFR, NR3C1, MYADM, PTGES2, FTL, TMEM165, TNS3, LIMS1, GPBP1, CRIM1, NFE2L2, JMJD1C, HLA-A,
HSP90AB1, SERPINE2, MYLK, GFPT1, RPL37A, GBE1, RPS23, RPL12, YIPF5, BCAS3, MBNL2, NCOR2, BRD2, MAP4K3, PATJ, TBCA, TMF1, CTNNA1, BPTF, PDXDC1, AGO3, AGAP1, ATP2B4, SDCCAG8, KPNA4,
OGDH, AHR, DEK, MSN, HILPDA, CANX, RPL11, HSPH1, RACK1, PSD3, BBS9, RPL32, MAP1B, VMP1, DPYSL3, RPL9, EXOC6B, STC1, CDK6, ITGB3BP, RPS2, RPS27, PARD3, ERC1, RPL15

Decreased expression (100):
COL6A3, HSPA5, SPARC, NAMPT, COL1A2, TRIO, TGFBI, LOXL2, ATP13A3, CALU, PGK1, HYCC1, ERO1A, GLIS3, COL6A2, TMSB10, FAM13A, LOX, KCNMA1, RTN4, GARS1, TENT5A, F3, CADM1, SDC4,
COL5A1, MYH9, GPCPD1, WSB1, TRA2A, ELL2, MARCHF6, SEMA5A, UBE2H, COL1A1, HIF1A, SCD, MAPK8, ROBO1, SLC2A1, HLA-B, SLC16A1, ANXA2, POLR2A, PHLDA1, HOOK2, ITGA3, WTAP, NOP58, LUC7L2,
MT1X, ZNF292, SERPINE1, CYP1B1, PAN3, ZNF395, KANSL1, HMGA2, MATR3, ITGB1, BRWD3, CUL3, SOD2, COL6A1, FAM20C, CAV1, AVL9, CDC50A, RRBP1, P4HA2, CTSB, ASAP1, FOXJ3, SLC6A6, ERBIN,
RBM25, ABI2, TMEM41B, SUB1, SPRED2, EGR1, VCL, USP34, AP3B1, TFG, HIVEP3, PTBP2, DCBLD2, CDK7, ELF2, PTPN14, PIK3R1, OSBPL9, ABCA1, KLF7, FLOT1, COL7A1, MAP4K5, SHB, AUTS2
